Gene list: Almonertinib (hydrochloride)_RPMI-7951
Species: Homo sapiens
Database: Harmonizome dataset Tahoe Therapeutics Tahoe 100M Perturbation Atlas
Description: Almonertinib (hydrochloride) perturbation in RPMI-7951 cell line (Tahoe Therapeutics)
Set type: drug perturbation
Association: gene-drug perturbation associations by differential expression of gene following drug perturbation
Measurement: gene expression by RNA-seq

Increased expression (100):
VIM FTL MT2A RPL35A TPT1 FAM162A ERO1A RPS8 IGFBP3 GARS1 STC1 RPLP1 PTMA RPS12 ANGPTL4 HSPA5 RPL23 TIMP3 RPS19 YBX1 WSB1 HILPDA RPL36 EEF2 EIF1
CD109 RPL12 BHLHE40 RPS6 LDHA RPLP0 RPL26 EGR1 CAVIN1 RPLP2 PGK1 CXCL8 ADM RPS3 PFKFB4 RPL34 LGALS1 SEC61G JUN RLF KDM5B SLC2A3 RYBP SLC2A1 TMEM158
RACK1 RPS4X ELL2 FTH1 FOSB FGFR1 ATP5F1E RPS17 RPL37A S100A9 GPRC5A PSMA7 RPS27A TMSB10 RPS21 ARL6IP1 ARHGAP35 HNRNPH1 UGCG RBBP6 ERRFI1 VDAC1 OGA FAM13A FOS
RPL32 EIF2S2 ANXA2 TRA2A RPL30 RPL27A RAB13 RAD23B ARF1 PER1 CTNNB1 PPDPF MORF4L1 RHEB BZW1 USP3 PPP2R2A RPS24 WASF2 CSDE1 CALR RPS20 ARIH1 MT1X PDPK1

Decreased expression (100):
FN1, COL1A1, FRMD4A, FNDC3B, AGAP1, GBE1, SPARC, PSD3, CDH13, PALM2AKAP2, NRP1, NAV1, TPM1, APCDD1L, COL6A1, EML5, CD44, ZEB1, GLIS3, PTK2, STAT1, HLA-B, TNS3, MAGI2, SERPINE1,
ZBTB20, DOCK5, MYH9, ZBTB38, ITPR1, AFAP1, DST, PTPRG, COL5A1, TGFBI, ZMYND8, ZC3HAV1, DLG1, SP100, ASPH, EXT1, USP34, FAM20C, RAD51B, LPP, FHIT, RFX8, MSN, IL1B, PDE4D,
NAV2, IMMP2L, TRIO, ADAMTS6, NBAS, VEGFA, MMP12, ADAM12, RBMS3, ATXN1, BIRC6, MAML2, PARP14, ITGA11, ABCA1, NPAS2, COL6A2, SH3RF3, MAP4K4, LOXL2, JARID2, ACTR2, CDCP1, GSK3B, YEATS2,
EXOC4, HIVEP2, PLSCR1, MSR1, DIP2C, SLIT2, INHBA, EIF2AK2, PTPRM, TMEM178B, MACF1, FLNB, ACTR3, CASK, RSAD2, SVIL, RUNX1, TENT5A, MED13L, LPAR1, TCF12, BBX, SBF2, BICD1, CLTC
